Organism: Homo sapiens
Source: Enrichr library L1000 Kinase and GPCR Perturbations
Set type: genes differentially expressed after knockdown, knockout, mutation or overexpression of the named gene
Resource: https://clue.io/

Up-regulated or higher (300):
ABCB11, ABCC6, ABCC9, ADAM22, ADCY10, AGBL3, AGFG2, AIRE, ANKMY1, ANKRD36BP2, AP4E1, ARL15, ARSD, ASIC3, ATP10A, ATPAF2, B3GALT4, B4GALNT1, BBS9, C5AR2, CA5B, CACNA1G, CCDC121, CCHCR1, CCT8L2,
CDH20, CDY1, CEBPD, CEP152, CFAP410, CFAP43, CLDN14, CMKLR1, CNOT4, CNTLN, COL4A1, COLQ, CRACDL, CT62, CYLC2, DDAH1, DDX4, DELE1, DELEC1, DHDDS, DHRS12, DHX29, DIAPH3, DKFZP434C153, DNAJC28,
DNM1, DNM2, DOP1A, DYRK1B, EEF1A1, EIF4A2, EPB41L4A, EPB41L4A-DT, ERMAP, EXTL1, EXTL3, F10, FAM174B, FAM182B, FBXL8, FBXO24, FBXO4, FCGR1A, FDPS, FGF8, FRMPD1, FSCN2, FUT7, GALT, GARNL3,
GBA1LP, GBX2, GCM2, GFRA2, GGPS1, GNAT1, GOLGA2P5, GOLGB1, GON4L, GPC1, GPKOW, GPR135, GPR173, GPR25, GRIA3, GRIK2, GRK4, GTPBP10, H2AC18, H2BC11, H2BC14, H4C13, HABP4, HCG9, HDAC6,
HIC1, HMGCS1, HNF1A, HNRNPAB, HOXC5, HOXD3, HR44, HS6ST1, HTR7P1, IFT54, IGH, IGLV6-57, IGSF9B, IL17A, IL5RA, IMPG1, IQCH, IQCK, ITSN1, JAK3, JAM2, JPH3, KANK1, KCNA1, KCNJ13,
KEAP1, KIAA0087, KIAA1654, KIAA1661, KIF24, KIF5C, KLRA1P, KLRC4, KNL1, KRT19P2, KRT37, L3MBTL1, LATS1, LILRB5, LLPH, LMAN2L, LMTK2, LOC1720, LOC646934, LPAR4, LSS, LZTS1, MAFB, MAGEB3, MAGEB4,
MAGEL2, MAP3K13, MAPK8IP3, MARCHF2, MCF2, MGAT3, MIA2, MLLT1, MMP24, MROH9, MRPS14, MRTFA, MVD, MVK, MXD4, MYL9, MYLK, NAA60, NAALAD2, NAG18, NAT8B, NBR2, NDUFS4, NEU2, NMUR1,
NOP14-AS1, NOVA2, NOX3, NPHP1, NPHS1, NPR2, NTN3, OPN1SW, OR3A2, OR7A17, OR7E19P, ORAI3, OSGIN1, OXLD1, PACS1, PAPOLB, PBXIP1, PCDH11X, PCDH12, PCDHA2, PCDHB8, PCDHGB6, PCDHGC3, PCSK6, PCYT1B,
PDE3A, PDGFB, PIK3R3, PIN1P1, PLA2R1, PLEKHH3, PLSCR2, POLH, POLR2A, POU1F1, PPARA, PPBPP2, PPEF2, PPIA, PQBP1, PRKN, PRO2012, PRSS23, PRX, PSKH1, PTEN, PTGIS, PTPN21, RAB6A, RAD21L1,
RFX1, RNASEL, RNLS, RPGRIP1L, RPL21, RPLP2, RPS12, RPSA, SAA3P, SCARB1, SCN11A, SCRN3, SEC14L4, SEMA3D, SERGEF, SFRP5, SGCB, SLC12A4, SLC16A5, SLC25A23, SLC2A4, SLC35A2, SLC6A2, SLIT3, SMARCAL1,
SNHG20, SNX15, SOX1, SOX18, SOX30, SPATA1, SPATA31F2P, SPIDR, SRGAP3, STAMBPL1, TAF13, TBX4, TFE3, THAP9, TIGD6, TJP3, TK2, TLL1, TLN2, TLX1, TLX2, TMEM8B, TNN, TP53I11, TRGV5,
TRMT44, TRPV5, TSC22D3, TSHZ2, TSPAN2, TSR3, UBE2Q1, UBTD1, UCP1, VHL, VPS33A, WRNIP1, WSCD2, XYLB, ZBP1, ZBTB3, ZNF205-AS1, ZNF234, ZNF254, ZNF287, ZNF355P, ZNF362, ZNF506, ZNF780B, ZPR1P1

Down-regulated or lower (300):
ZBTB6, ADRB3, DOCK10, ZCCHC4, EYA3, DST, BIRC5, TXN2, CDK2, GPN1, XRCC6, PTPN22, ERCC6L, NOCT, CACNB1, PHKG1, TRMU, AVPR1B, LPL, EFCC1, FRS3, EGFR, KLHL4, ABCD4, KBTBD4,
DNAJA3, ZNF79, FHL3, IHH, TAS2R8, BCAR3, UCP3, LIMK1, OR7C2, PLCB2, NOP2, ETV4, TAF1A, RRP8, ASB7, LOC100130741, ILF3, TSR1, C6orf15, CDX1, ATP2C2, DNAJC11, CRHR2, HMOX2, C10orf88,
COX10, MTOR, MRGBP, KCNC2, GMEB1, CDX4, IVD, AFG2B, PSG11, ARIH2, RBM26, INPP1, ZNF771, PCNA, UCHL5, PHLDA2, SMOX, PKP3, OR1F2P, SMAD9, COL13A1, KYAT1, ABCF2, MAP3K10, CPNE7,
LPA, CASR, TMEM14B, TRAF1, RPAIN, ZNF335, VPS45, DMWD, MPP2, DNAH17, KTN1, CSF2, PCDHGA9, DNAH2, SLC5A7, EPHA2, DHRS7, HDAC3, NUP160, CDC20, EEF1E1, RPS6KA4, RCVRN, MED27, GART,
CYP2C19, FRMD4B, PKMYT1, MBL1P, TRMT2A, ATXN8OS, GPR31, DUSP6, NOC2L, CARD10, EGR4, DONSON, MOS, ABCB9, RFWD3, TTC4, KRT76, TBL1Y, POLR3F, GPATCH4, HAPLN2, CCDC134, WWTR1, POLR2D, IRS4,
CTSL, FOSL1, LANCL2, CAMSAP1, MIER2, ATAD3A, ZNF410, EXO1, AMELY, SCNN1G, RFC2, SLC5A4, MYBPC3, TRMT1, MTMR8, GPR45, TIMELESS, NUP98, ELK4, SHBG, HROB, ZBTB48, CCNB1, RRP1, MCPH1,
CDKL2, KCNC3, HES2, PRR34, FASTKD4, NKX3-1, WDR55, MED31, EXOSC2, PHF2, WDR12, GLE1, LOC730227, ART1, ABCE1, TMC7, KLK15, CNGB3, INTS14, NCAPH, LENEP, AUNIP, KDM1A, JMJD6, CAMK4,
DDIT4, CCDC30, NUP54, FOXRED2, AGK, ACKR2, PYGO1, C2CD5, KEL, PHF8, NTSR1, ANXA2P3, CACNG5, RASA1, NAA35, TCOF1, S100A3, NCBP1, MPP3, MRPL35, KCNV2, NSD3, PZP, PLAUR, EIF2S1,
RANBP1, EDA2R, ZNF235, PAX1, CASC3, TSC22D2, RFC5, WNT16, SRSF7, NSMCE4A, TNFSF11, PHLDA1, CAMK2B, FCN2, GRIP2, ADAM20, GINS3, OR12D2, GJB3, ATG2B, WDR74, ICMT, RIF1, NUS1P3, DNMT1,
TUB, NCS1, CTC1, CDC25A, TPI1, TMCO1, GDF15, ZNF384, FGF23, SLC7A5, CNTN2, SMYD5, ZNF280A, LGALS13, RRP7A, CDK6, HRH3, PIK3C2B, GABRG3, IER3, H2BC15, TRIM33, ADORA2B, PRKAA2, CST8,
EXOG, ANK1, IL33R, CHRND, URB2, SYNJ2, PVT1, OR5I1, ZNF45, CDK17, OTUD4, GCFC2, STARD8, NUP188, TNIP3, HERC3, YY2, CD101, TOP3A, SLC5A5, GJA9, OR10C1, RPL18, CEACAM21, HSD17B11,
PLXNB3, FSTL4, MRPS18C, KLHL18, POP1, HMGXB3, SH3TC2, PHLPP2, RNF8, COG2, KIF25, SLC25A17, ZNF143, CHML, KRT18, EXOSC5, DTNA, LPAL2, AMHR2, QSER1, ZNF576, IL1RAPL1, MTNR1B, PXN, MAP3K19

Gene set: EGFR knockdown 96h HCC515
